Organism: Homo sapiens
Source: Enrichr library L1000 Kinase and GPCR Perturbations
Set type: genes differentially expressed after knockdown, knockout, mutation or overexpression of the named gene
Resource: https://clue.io/

Up-regulated or higher (300):
KDM4C, THPO, BAZ1B, CCIN, WDR74, MRPS7, SETD2, STX2, PDS5B, CFAP410, PHF1, FES, VEGFB, TMEM186, H2AC4, SFRP5, HRC, NEU2, CDK20, PPIE, CHRNA4, MRPL48, ALAD, POR, MYL7,
RABEP1, ARMC1, RAC3, CDH15, RALGAPA1, FAM90A1, HCRTR1, AMELX, ELP6, URM1, GCKR, MRPS12, TCOF1, HIPK2, CD300A, TOX, PCDHA6, HOXA7, SIRT5, SCTR, NLGN4Y, INPP4B, H4C2, SPTLC1, QTGAL,
NIF3L1, RNF32, TNFSF15, DNAJB12, PCBD1, DTNB, HOXA5, HSD17B3, RPL19, DELEC1, CNTFR, STEEP1, WDR19, IL36RN, MAP4K3, CCDC70, ESR1, MRTO4, ACTA2, RCE1, PTK7, CCDC40, AP2B1, BDKRB1, PATZ1,
NCAN, ABCB11, ARFIP1, CPSF4, BEX3, TMEM248, LIG1, RBP3, RIDA, LILRA1, NKRF, DTX2, MYBPC3, DBH, EXOSC2, PRIM2, ACIN1, PDE4D, PPIL6, ETV1, ZNF813, CPSF1, N4BP1, LMAN1L, TSPAN2,
LOC100130354, RIN2, PARPBP, L1TD1, UBTF, TXNDC15, TRPM4, RBBP9, LY6G5C, TNFSF11, SIKE1, TRNAU1AP, RBM4B, TFAP2B, AOC4P, ZCCHC4, WNT11, MED28, PTGS2, MAK, AMOT, LPAR4, PGR, TBX2, SEC61B,
FARS2, IL1RN, GOLGA8A, OR7E87P, FABP1, SAMD14, IDI1, GRHPR, NIPBL, DFFB, APTX, NCKIPSD, FBXL8, HOXA10, EDN2, CARD9, RORB, RPL6, ENC1, MICAL2, YBX2, PRDM9, CDC25C, SGMS1, TNNI3,
TOMM40, PCYT1B, UCP1, KNOP1, TMEM53, GGTLC2, TDRD3, NECTIN1, SNRNP40, ZMYM6, PANK4, TMEM254, APOE, SLC25A14, CDKL5, LRP5, WT1-AS, DTNA, TIAM1, MPPED1, MAFK, HOXD1, ONECUT2, RPS6, MATK,
CD46, SYT5, TEX12, KAT5, PMF1, USP21, CEMP1, PIP5K1A, SASH3, LOC441601, HMGB1, HYAL2, PRR5L, CDC25A, PPP6C, VAX2, EPN1, NEIL1, MSH4, ARMCX4, SDK2, HOXD9, KATNIP, HOXA6, GALNT8,
INPP4A, OR2W1, EPHB2, GOLGA8B, THOC1, OR7E24, PAX9, CRYGC, ATP6V1C1, RPL35, MTSS2, TBX5, AUNIP, IL16, PPAN, LOC100131532, SLC12A4, ANKRD55, MPL, ACAP1, VDAC1, FOXN1, GGCT, IBTK, ZKSCAN1,
OGFOD1, EVI5, CPN2, CSDE1, WDR25, KAT8, SPICE1, SLC6A11, CDK6, NDST1, NEDD8, CNN3, MTNR1B, MRTFA, CENPA, P4HTM, MRPL39, GP1BB, SLC1A6, NFKBIB, CDKL1, HNRNPK, RPL37, LOC100287590, LOC79999,
RCC1, ST7, SPATA1, FAM86C1P, LOC339290, ZNF484, ZNF35, PLD2, FUT4, AIP, SCN1A, PDE6G, CDC40, CAPN10, HES2, IRF3, ETV6, BBS9, VWA1, PISD, DTX2P1-UPK3BP1-PMS2P11, ATXN10, ZNF613, ADRB2, HPS4,
GGT1, IMPG2, KLHDC2, PIGL, ADRA2C, TMSB10, LENEP, CNTRL, DYNLT1, ACSM1, UBASH3A, AGAP2, PDE6B, RAN, ELP1, ATAD5, CARHSP1, FOXRED2, NLE1, SMG7-AS1, AK5, KIAA0040, PTTG2, WLS, HS2ST1

Down-regulated or lower (300):
ZBP1, SRC, PXMP2, VPS13D, HLA-DRB4, CERNA1, KCNK15, FAF1, TINF2, GLP2R, LOC400084, TBC1D5, TFDP2, TMPRSS5, LY6G6E, PDK3, LCAT, SNTG2, SCNN1G, PPARA, BTN2A3P, EPS15L1, ZNF8, TJP1, BRAF,
LGI2, PYROXD1, GJB3, POLR2I, GFOD3P, CAPRIN2, DLGAP1, RPS4Y1, MTF1, GPN1, LEPR, DOCK6, CCT6B, HHEX, AADAC, SP2, KPNA4, TLR6, AOC2, SEMA4F, TMEM50B, HUS1, GLRX5, OCRL, TRGV5,
CCZ1B, ARSB, RUNX2, UBXN4, RHBDD3, LOC100506469, SEMA4G, ZMIZ1, AP5Z1, STS, HS1BP3, FBXW4P1, VWA7, MAGEA5P, MGC12488, CPT1A, HNRNPM, PNLIPRP2, DDR1-DT, CTSD, BAG6, GABRR2, NADK, ACTMAP, HERC4,
DYM, DYRK1A, ANKS1B, RNF114, MELTF, SLC5A4, FAAP100, SRF, FGFR1, SIN3B, GPATCH4, MICU1, NSUN7, LAMA2, RAB11FIP3, MTMR8, ACADL, SGSH, ZNF749, KLF3, RNF41, PHC3, NFS1, GPD1, MRPL44,
CREB5, SNTB2, PDCD6, TEF, EPPK1, CREBZF, IKBKG, POF1B, ECE2, DDR1, SLC25A20, TRAC, ZNF814, ERCC4, PPP1R13L, STK25, KRT38, NEK1, OR2B6, GLRA1, RBM19, SKAP2, OR12D2, GNAI1, TUBAL3,
MAP3K13, PANX1, KATNA1, ABCD2, LTBP1, SLC6A5, RAPSN, UFD1, UTP25, ERC2-IT1, SARDH, IFNA17, BTBD18, ITGAE, KCNJ14, ARMC8, LINC00474, MAP2K5, COX8A, SH2D2A, GFRA3, PPIB, ATP6V1D, ZNF197, SCFD1,
PCNP, MYBBP1A, KIR2DL2, HR44, STUB1, LDHAL6B, LRRC1, EIF2B4, KCTD9, RNF122, OR1F2P, PDE12, CHRNB3, USP9X, ULK4, ADAM30, CCDC82, POLR2L, KRT35, LINC01565, VSIG10, STAMBPL1, TRIM52, BBS7, WWC3,
CGREF1, SPHK2, WAPL, GFRA1, VENTXP1, CASR, CEP170B, SIRPB1, NSD3, B3GALT5, PTH1R, IL5, ACKR5, EXOC2, MIA2, EXOC6B, ARHGEF5, GJC2, TLL2, DRD3, APEH, MTCH1, BLK, LOC729799, ZNF778,
SEMA7A, SHC1, OR7E19P, VPS28, MTRF1L, CYP4F2, IMPA2, RCBTB1, CPS1-IT1, HSPB2, SCGB1D2, SGCB, FAM66D, FPR2, PLAC4, DOCK3, WRNIP1, CEND1, CISD1, TMEM238L, PTPN6, RBMY2FP, OGT, PWAR5, PSMC4,
FCN2, RIPOR1, IRF1, ADAM22, HCG4, TRPC5, JAK3, ARR3, CCR4, NUP98, PRDM2, PPY2P, HINFP, FZD2, RPS3, POLR3B, TNR, SLC13A4, FCN3, MCMBP, TRDMT1, ELAVL2, STRAP, PGPEP1, ARL14,
AQP2, TNFSF18, PEAK1, H3C10, FGL1, PSMB6, CYLC1, HIC1, GDF15, CMTR1, ZNF783, CSPG4, SUCLG2, PPP2R2D, RNF24, ENOSF1, AKAP4, CES1, CX3CL1, ZNF407, SFTPA2, HNF1B, MRPS18A, MAGEC3, PEX16,
RIPPLY3, PRPF18, PPP1R14D, CRCT1, CA12, ZNF556, POU6F1, LILRA2, MUSK, RALGAPB, SIL1, MALL, MSL2, MIR600HG, SUPT7L, GALNT10, PSME1, GON4L, SLC4A10, ADAM2, SMPD1, SLC30A5, MTOR, PRSS1, CNTN5

Gene list: NR4A2 knockdown 96h HEPG2
